A549 ZM 447439 100NM 72H
Homo sapiens, Enrichr library Sciplex Drug Perturbation Signatures 2025

Set type: genes differentially expressed after treatment with a drug or compound
Resource: https://jaspar.elixir.no/

Up-regulated or higher (498):
CPEB4, ANO5, HMOX1, SERINC5, VPS35L, ANKRD28, IP6K2, SOX4, GABARAPL1, NIPBL, FAM177A1, USH1C, PCDH9, SLC2A3, DDB2, MFHAS1, THSD4, FBXL20, CHORDC1, UNC5D, SEL1L3, STX5, PPP2R1A, SLC35F3, GDF15,
RNF38, ANK3, IL1R1, PRMT3, FHIT, ARPC2, PDSS2, RBSN, LRRC58, CCND3, FRY, ANKRA2, GOLM2, PABPC1, ABCC4, ENSA, TRERF1, SMIM14, MUC5B, NCKAP1, XPNPEP3, CCZ1B, SQSTM1, GCLM, USP34,
FGG, CD55, AFDN, MARCHF7, EPS8L2, DNMT3A, UBAP1, SEL1L, HNRNPL, HEATR5A, NEDD4, XPR1, UBE2H, INVS, CWC25, LITAF, VPS13C, AFF4, RB1CC1, FYCO1, EIF4EBP1, APP, MDM2, ZNF518A, VAPA,
SLC38A2, ECE1, GALM, PKP4, CEP112, ACOT9, GULP1, UBA6, SDCCAG8, CNTNAP3B, TIMP2, TBC1D8, PRG2, USP36, OSBPL11, SPINT2, MLXIPL, CASK, IQGAP2, NOSTRIN, USP54, SPIRE1, BCAP31, NETO2, C2CD5,
APAF1, USP53, FBXW11, RIOK3, RIC1, BCL7A, MITF, NDUFA2, PAQR5, UBE2B, SNX29, MSI2, MORF4L1, CAMLG, DDIT3, KCNT2, STXBP5, DCTN2, N4BP2L2, ATOSA, BAZ2A, YIPF4, PGGT1B, TBXAS1, DAPK1,
IGSF11, PTPRM, LATS2, BICDL1, BMPR1B, PLS1, AGO3, MKLN1, FXYD2, PSME4, CDC42SE2, SIRT2, SLC7A5, JARID2, FCGBP, KANSL1, NPLOC4, GAN, ANKRD17, ABLIM1, NSMCE2, GNAQ, HSD17B14, SUPT5H, SLC35F5,
FUT8, CLCN5, PCCA, CLIP1, NIPSNAP2, EGR1, STYXL1, LRRC8A, AVL9, LPP, ERRFI1, BTBD2, RNF19A, SGPP1, GOLPH3, GPR157, PSEN1, NR4A1, TRIM56, FGD6, EPB41L5, MYOF, TXNRD1, SECISBP2, JUP,
ELOVL6, DSG2, OSER1, NSMAF, FBXL17, UGCG, LRRK2, MRTFA, CLIP2, SLC22A5, MAP3K13, PTER, MORF4L2, CNTN1, AVPI1, HGD, CNKSR3, ABHD2, CUX1, LAMA5, PLCXD3, ASAP1, R3HDM2, PPM1D, ZSWIM5,
RPAP2, ABCC2, SLMAP, ELOVL5, IL17RA, PAPPA, CUEDC2, GLIS3, ARHGAP9, MTHFD1L, THSD7A, NGLY1, PLPP3, WRN, ARF4, BCL2L13, KIF13A, SNRPD2, KLF6, RTN4, SYAP1, COA1, AKT3, CP, COL4A4,
ARHGAP26, PDXK, DIP2C, MGLL, CTSD, MECR, PTPRK, TRAF5, TNS3, TFPI, MMAB, ANKRD11, GCH1, FBLIM1, WAC, CCDC91, LRMDA, THRB, SLC39A11, EIF4G3, ITM2C, FN1, LGSN, TIPARP, DNAAF9,
MEGF8, BABAM2, PHF14, MBTD1, ALPK2, SLC38A9, TIGAR, MYO9A, CHKA, GAREM1, RBM33, RNF170, H3-3A, ANKRD44, TMOD3, FOSL1, RARRES1, USP33, GFPT1, PHF21A, PHGDH, CYSTM1, RAP1B, SREBF2, HELZ,
NAMPT, KDM4B, ZBTB20, CNNM2, PSMD5, NRG1, ATXN1, SUPT6H, KIAA0319, NRDC, TNFSF15, SLC30A9, CAPZB, TOP6BL, STAT3, CACNG8, RPS6KA3, WASHC2C, STOM, PNPLA7, ERC2, ANKRD23, UGDH, FMN1, RABGAP1,
MCTP1, TNFRSF10B, LTBR, ZNF281, OSBPL3, NFIB, WDR35, AGFG2, EHBP1, GMDS, HIF1A, CPLANE1, ABI2, CLYBL, PPM1B, KIFC3, SETBP1, SRC, ERMP1, GALK2, CD38, EWSR1, RO60, EPB41L4A, USP40,
WASHC4, TNPO1, EPHX1, ABTB3, YWHAZ, NR1D2, KLHL5, GLS2, YLPM1, SLC38A1, OSGIN2, MYO5C, LHFPL2, ABCG2, NR3C1, CTSL, PPARG, EFR3A, PHC3, TBCK, RALGAPA1, PSME3IP1, BMPR1A, FAM222B, GSR,
PDE4D, ZCCHC7, AHNAK, TNRC6B, AREG, URI1, SLC25A16, PTGR1, ZNF704, KIAA0232, ARHGAP17, AK3, GTF2E2, SLC35D4, VPS13B, ABCC3, BCAS3, RAB8B, SAMD12, PARD3B, PHYKPL, CNOT10, NBEAL1, PHLPP1, TTC28,
COG7, ACBD6, PCNX2, TANK, AKR1C1, RGS17, AGFG1, AARS1, PDXDC1, SYNJ2, YARS1, SNX6, ITPR2, ATP1B3, SLC23A1, RORA, ECI1, S100PBP, RFX3, DNHD1, TTC39B, DNAL1, SPTY2D1, GARRE1, VWA8,
MAPK6, SAMD5, ST6GAL1, PHLPP2, PCDHB16, ASH1L, ENOSF1, CYTH1, SFTPA2, AHCYL2, TMEM117, BRWD3, TPM4, LLGL2, PRPF6, CNTNAP3, COL4A3, SYNE2, ODR4, BTBD7, GPX2, EGFR, CDC42BPA, ETFA, CAMK2D,
PACS1, WDR45B, CCT6A, TCF12, CACNA1D, NFE2L2, CYRIB, DNM1L, EXOC6B, CDK17, BLCAP, SRP54, SHLD1, ZBTB4, ARIH1, BOD1L1, DNPEP, USP14, RHOA, LOXL2, SYT1, GCNT2, DNAH14, PTBP3, SETD2,
TBC1D15, SYCP2, ATP5F1E, LGALS12, PLS3, GPRC5A, PON2, NPTN, NDUFAF6, INPP5B, DDX5, SLC35B4, AUTS2, EML4, AKR1B1, PRKD1, RPS27L, KAT6A, SLC7A11, TPM1, ARFGEF1, SETD7, KANK1, MBNL2, DHX32,
EVA1C, GRAMD1B, TM4SF20, ERCC1, FRMD3, LRBA, HMGCS1, NCOA1, ADAM17, RICTOR, PITPNA, TAPBP, VASP, DIAPH2, ADCY9, NR4A3, PPP1R9A, CNNM1, FBXL5, BCL2L1, WWOX, DLG1, CTTN

Down-regulated or lower (499):
PSIP1, MGAT5, VMP1, LRP6, GPS2, DTNB, CSE1L, TAF1, H1-10, RBM6, UBC, HDGF, SETD5, GLO1, HNRNPDL, E2F3, BSG, SLC12A2, ABTB2, TMED10, GATAD2B, MAP4, WDHD1, CERS6, IPO9,
SIK3, GNPDA1, WDR43, LRIF1, GCLC, EIF4B, ZC3HAV1, PACSIN2, POU2F1, DCDC2, RHPN2, ZMIZ1, ELMO1, MYO19, RTTN, P3H2, AHNAK2, INTS7, WDR44, SLCO3A1, PDLIM5, TUBB, ARHGDIA, PLEKHA5, GPR39,
IMMT, AKR1C2, PPIG, RPL3, PBX1, BICD1, MED13L, SAE1, VKORC1L1, PPHLN1, CADM2, PYGB, ACAP2, HP1BP3, AP2B1, PPP4R1, TUBA1B, PKM, CTSB, WNK1, ZSCAN5A, IMMP2L, SMARCB1, RBBP4, TGOLN2,
GPRIN3, EEF2, ABHD18, CEP170, PFN1, SND1, CDC42BPB, NCOR1, FANCA, ALDH3A1, TAGLN2, SEC16A, SEPTIN9, HIPK3, DENND5B, CCT3, SSH2, TCF7L2, ROBO1, BLVRB, ACLY, MCU, SNRPB, ASPM, HSP90AB1,
NLGN4Y, RPLP2, CATSPERB, CMIP, PTK2, VPS72, FAT1, BRCA2, ZNF251, ITSN2, ECPAS, FTO, RPLP0, RPLP1, RPL7, VEZT, BRCA1, KRT18, THOC2, NDUFS8, REEP3, RNF43, FLNB, RPL38, RPL13A,
ATP2A2, GSTP1, TPT1, RPS17, RPL8, FAM168A, BIRC6, NOP56, CENPB, NAP1L1, DNAJC5, ANKFY1, SIPA1L3, CCND1, XPO1, UBA2, HNRNPC, LOC112694756, MAVS, TAF3, CENPK, GRAMD1A, RNASE3, FBXO42, SMG1,
ACSL3, FBXO11, HACD3, WDR62, SHANK2, DOCK10, MCM3, FRYL, TEAD1, LASP1, PDIA6, EGLN1, ANXA2, CLASP1, RTN3, MYO1E, SPIDR, HSP90B1, POGZ, OGDH, KRT81, TOP2A, SEC11A, CCAR1, TUFM,
KRT7, ZNF618, SPATS2L, KMT2A, WWTR1, LAMC1, BRAF, RPS6, CST3, MTIF2, MAGT1, ARID1A, LGR4, CAPNS1, VIM, EIF5B, MPG, CCDC88A, GPC6, ASAP2, KDM3B, TP53, TRIM28, ROCK2, GPC1,
ANXA4, TPD52, SFPQ, ITCH, AKR1C3, ACTN4, CEP128, ZNF496, EEF1D, NUSAP1, AKAP13, ELF2, GABRB3, AK1, IER5L, APBB2, THRAP3, PDE10A, NOTCH3, INTS10, METTL15, TMSB10, UBE2E2, LTBP3, CACNA2D1,
TGM2, CORIN, MYO10, COX5A, LPAR1, PRKCA, MAP7, RABEP1, PLEC, IGF2BP3, SPTBN1, ZMAT4, KRT8, NCAPD2, EFNA5, ALDH1A1, DGKD, RPL6, COL5A2, TTC27, RPL27, PM20D1, FGFR1, RPS19, PLEKHA6,
ALDH3A2, PHACTR4, TOP3A, JMJD1C, UBE2D2, TMPO, JPT1, LIMCH1, R3HDM1, CENPP, ITGB1, MLEC, CCDC14, LUC7L3, GAPDH, ANXA7, RNGTT, PLA2G4A, PDGFD, UBL4A, S100A6, SF3B1, RCOR1, RETREG3, TRIP12,
EIF2AK1, HUWE1, DICER1, PARN, PTPRG, GNB1, CEACAM6, KMT2E, EPS8, TPR, ARL6IP6, APLP2, SEPTIN11, CENPF, CDK6, MED13, RASA2, CENPO, NT5DC1, EZR, PDE3A, SLTM, HDLBP, FOXK2, NPAS2,
MISP, MTUS1, BRIP1, DTL, CKAP4, MPHOSPH9, FAM107B, ASPH, HSPD1, SEC13, HDAC8, ASXL2, PDS5A, HSP90AA1, FADS2, SHLD2, TJP1, RPL35, COX8A, DOCK5, IQGAP1, ANO10, KTN1, FARP1, RPS3,
COBL, BCAR3, RPS2, TRIM37, SKA2, ENO1, NRCAM, PTPRJ, UTP20, RAB10, SMAD6, SUMO2, C2CD3, ATRX, PROC, SLF1, AFG2A, ADNP, ADGRG6, SMAD3, SAP130, DCBLD2, GEN1, LCLAT1, LMNA,
PTPRA, MAST2, MYCBP2, MECP2, TRIM33, RB1, TLK1, KPNB1, SLC3A2, AGO2, SCLT1, TPI1, EXT1, HNRNPF, PHF3, MVP, DHDDS, NUP214, PDE7B, CBX5, POTEF, DNMT1, CD81, INF2, PTPN12,
ATRN, AGAP1, UTP4, MAP1B, CCNYL1, POLR2L, RPL37A, IPO7, S100A4, IGSF1, RBL1, MUC5AC, LRRFIP1, MKI67, USP3, EIF4G1, POLA1, ABHD12, SCAF8, IGFBP3, UBE3A, FAM161A, PSMD1, IGFBP4, MGST3,
FLNA, ALDH3B1, POLE2, KNTC1, NLK, NCOR2, MGST1, GRB2, RPL19, PCM1, ABCC1, ANAPC11, NCAPG2, GPR135, BPTF, HSPA4, NFIA, SRFBP1, MLLT3, RBBP6, CRIM1, QTMAN, MCM10, KDM5A, CDIN1,
RPS27A, SMAD2, FNBP4, SMG6, MAP3K20, NRP1, KRT19, SURF4, ZBTB38, PDE4B, SSR4, VDAC2, DCAF7, PPP3CA, EXOC4, TPM3, RNF111, KYNU, ARHGAP11B, GPBP1, XRCC5, UBE2G1, LDHA, DIAPH3, LAMB1,
RPL23A, TNFAIP8, CUL1, NSD2, ANXA1, THADA, RPL12, ATP8B1, PUM3, NUP160, AKAP12, SH3D19, SDC1, CDC73, FTL, GALNT1, KMT2C, NUCKS1, SLC22A3, ACTG1, SIK2, AGR2, KIAA1958, RPL30, RAD51B,
RNF34, WDR33, P4HB, PRRC2C, EFL1, NCOA3, UBXN2A, UBE2R2, RPS5, PLAAT3, SENP6, PA2G4, CDR2, KPNA6, CDKL5, TRPM7, ZFAND6, SMCHD1, MAPK1, BASP1, RPS16, SP3, MYH9, PRKDC
